Set: AB-87-II61_0.1uM
Species: Homo sapiens
Database: Harmonizome dataset NIBR DRUG-seq U2OS MoA Box Gene Expression Profiles
Description: Dose=0.1uM, 2-(3,4-Dichlorobenzylidene)hydrazinecarboximidamide, Neuropeptide FF Receptor 2 (NPFF2) Agonists targeting NPFFR2 (Novartis, 9573348)
Link: https://pubchem.ncbi.nlm.nih.gov/compound/9573348
Set type: drug perturbation
Association: gene-drug perturbation associations by differential expression of gene following drug perturbation
Measurement: gene expression by RNA-seq

Increased expression (9):
GAPDH, CSNK2B, DNAJC8, NT5C, APRT, VTA1, TUBA1B, HSP90AB1, PTCD1

Decreased expression (3):
DHRS2 ID1 TWIST2
